Organism: Rattus norvegicus
Source: Enrichr library DrugMatrix
Set type: genes differentially expressed in rat or human cells and tissues after a compound
Resource: https://ntp.niehs.nih.gov/drugmatrix/

Up-regulated or higher (327):
A2m, Abcc2, Abhd8, Acaa1b, Acox2, Acsl3, Acsl4, Adh1c, Adora3, Akr1a1, Akr1d1, Akr7a3, Alb, Aldh3a2, Ap2m1, Apoa1, Apoa2, Apoa5, Apoc1, Arf5, Asxl1, Tat, Atp1b1, Atp5f1d, Atp5mc2,
Atp5pb, Banf1, Bkgd, Bola1, Bri3, Bsg, Btg2, C4bpa, C5h1orf50, C5l1, C9, Ca5a, Cabs1, Calm2, Camk1, Capn15, Cavin3, Ccs, Cd14, Cd63, Cdh17, Cdkn1a, Cdo1, Cebpa, Cebpd,
Cela1, Cept1, Ces1c, Ces1e, Cisd1, Cldn3, Cmtm8, Col4a1, Cope, Cox5a, Cp, Crym, Csad, Cth, Ctsc, Ctsd, Ctsl, Cyb5a, Cycs, Cyp17a1, Cyp2c11, Cyp2c22, Cyp2e1, Cyp3a18, Cyp51,
Cyp7a1, Dapk1, Dcxr, Ddc, Dennd5a, Depp1, Dhdds, Dhtkd1, Dnase1l3, Uox, Dnpep, Dsp, Dusp2, Ebp, Emc3, Enc1, Enpp2, Ephx1, Etf1, Ethe1, Faap24, Fabp7, Fads1, Fdx2, Fh,
Fkbp1a, Fmo1, Fmo5, Gamt, Gar1, Gars1, Gc, Gck, Gclm, Gjb1, Gldc, Glod5, Glyatl2, Gmppa, Golga7, Gsta2, Gstm1, Gstt3, Guk1, Hacl1, Hao2, Havcr1, Herpud1, Hmga2, Hmox1,
Hoga1, Hprt1, Hsd17b2, Hspe1, Htra1, Idh3g, Igfbp2, Il1rap, Inhbe, Insig2, Itih3, Ivns1abp, Kcna2, Pnp, Klkb1, Lamp2, Lcat, Ldhal1, Ldhd, LOC498277, LOC679725, Lurap1l, Macrod1, Mbl1, Mcee,
Mgat3, Mgat4b, Minpp1, Mmp2, Mpc1, Mpst, Mrfap1, Mrpl14, Mrpl15, Mrpl16, Mrpl17, Mrps12, Mrps16, Mrps25, Mrps31, Mst1, Mtarc1, Mtarc2, Mterf4, Myadm, Myo1b, Naxe, Ndel1, Ndufa5, Ndufb11,
Ndufs7, Nedd8, Nipsnap1, Nipsnap3a, Nit2, Nme1, Nme3, Nptxr, Nr0b2, Nrbp2, Nudt21, Nupr1, Orm1, Papolb, Parl, Pawr, Pbld1, Pck1, Pcsk6, Pdlim1, Pecr, Pef1, Pemt, Perp, Pfdn1,
Pfkfb1, Pgam1, Pgap6, Pgk1, Pgls, Pigu, Pitpnb, Pkdcc, Pld2, Plg, Plrg1, Pnpla2, Pold4, Polg2, Polr2g, Ppp1cb, Ppp1cc, Ppp1r3c, Ppp2ca, Ppp2r1b, Ppp4r3a, Prdx1, Prdx4, Proc, Psma1,
Psma6, Psmb7, Psmd9, Psme1, Ptgis, Ptgr1, Pttg1ip, Pxmp4, Rab11a, Rab29, Rab3ip, Rdh16, Rdh5, Retsat, RGD1563521, RGD1564906, Rhcg, Rheb, Rhoc, Rnasek, Rnf181, Rnf8, Rnh1, Rnls, Rpl12,
Rpl23, Rps19, Rps20, Rrp7a, Sar1b, Sc5d, Sccpdh, Scn4a, Sdcbp, Sdhb, Sds, Sec11a, Sec22b, Selenbp1, Sephs2, Serpina10, Serpina3n, Shmt2, Slc10a1, Slc25a25, Slc25a3, Slc25a33, Slc2a2, Slc31a1, Slc37a4,
Slc39a8, Slc3a2, Slc40a1, Smim14, Smpd1, Snrnp25, Snx3, Spp2, Ssr2, Stradb, Stx18, Sult1b1, SULT1C1, Tacr1, Thnsl2, Timm13, Timm23, Tm4sf4, Tmed10, Tmed9, Tmem14c, Tmem176a, Tmem223, Tmem256, Tmem9b,
Tmt1a, Tpm4, Tprg1l, Tram1, Trappc2l, Trappc6a, Tsen34, Txn1, Txndc15, Ube2b, Ube2g2, Ugdh, Ugt2b15, Unc50, Upb1, Uqcrc2, Use1, Vdac2, Vps25, Vps29, Vtn, Wbp2, Yipf1, Zfand6, Zfp189,
Zfp354a, Zfp418

Down-regulated or lower (273):
Aadac Aadat Abcb11 Abcc6 Abhd14b Acaa2 Acadl Acadm Acads Acadvl Acly Acox1 Acsl1 Adhfe1 Adprs Agpat2 Akr1c14 Alad Alas2 Aldh6a1 Amfr Apcs Apoe Arap1 Arhgef19
As3mt Asgr1 Atp5f1a Atp5f1c Atp5mc1 Atp5mc3 Atp5po Atp6v0b Avpr1a Azgp1 Baat Babam2 Bach1 Bckdhb Btf3 C1qc C3 C4bpb Ca3 Ccl6 Cd302 Cd74 Cdh1 Cdv3l1 CES5
Cfi Chpt1 Clpx Cltc Clu Cmpk1 Coa5 Comt Copb2 Cox7b Crot Ctdsp1 Cul3 Cxcl1 Cxcl12 Cxxc5 Cyp1a2 Cyp2a2 Cyp2c6 Cyp3a23-3a1 Dgat2 Dhrs1 Dlc1 Dnajc3 Dpyd
Dpys Echdc1 Echdc2 Echs1 Eef1b2 Eef2 Ehhadh Ei24 Eif4g2 Eif5 Enpp3 Erp29 Esd Etfb F10 Fabp1 Fam120a Fasn Fbp1 Fbxo9 Fcna Fetub Ftcd Fth1 G0s2
G6pc1 Gbe1 Gchfr Gckr Gk Glul Grhpr Gsr Gsta3 Gucy1b2 Hal Hnrnpm Hp Hrg Hsd17b10 Hsd17b6 HSD3B Hspa5 Hspa8 Ibsp Icam1 Id2 Ier2 Inmt Irak1
Irf2bpl Isca2 Itih4 Kank1 Kdelr2 Khk Ldha Lipc Lman1 LOC120101643 LOC366772 Lrba Lrp1 Ltap1 Lypla1 Lyplal1 Mag Manf Maob Map2k5 Mgst1 Mrpl32 Mrps35 Ncln Ndufa3
Ndufb7 Ndufb8 Ndufs2 Nfe2l2 Nit1 Nlgn2 Nme2 Nomo1 Nqo1 Nr1h3 Nrep Nsdhl Os9 Osgin1 Otc Pacc1 Pacsin3 Pah Park7 Pdia3 Pex5 Phb2 Pigr Pklr Plau
Plpp3 Pon1 Ppa1 Prg2 Prkd3 Prodh2 Prph Psma5 Psmc2 Psme4 Pts Pxmp2 Rack1 Ran Rarres2 Rbbp7 Rbis Rcbtb2 Rcl1 Reep6 Rfc1 RGD1561181 Rida Rnase4 Rnf130
Rpl10 Rpl10a Rpl18 Rpl21 Rpl32 Rpl39 Rpl6 Rps11 Rps15 Rps17 Rps3a Rps6 Rps8 Rpsa S100a9 Sae1 Scp2 Sdf2l1 Sdhd Selenop Septin9 Serpina11 Serpina3c Serpina3m Serping1
Sert1 Slc22a18 Slc22a7 Slc25a30 Slc34a2 Slc6a13 Slco2b1 Slpi Smad5 Snw1 Sod1 Sod2 Son Spcs3 Sptlc1 Srd5a1 Stac3 Stard10 Sult1a1 Sult1e1 Sult2a1 Swi5 Syvn1 Tgm2 Tgoln2
Timm10 Tmed7 Tmem150a Tpsb2 Tpt1 Trim28 Tsc22d1 Tsku Tspan31 Tst Tuba1b Tubb4b Tyrobp Ugp2 Uqcc2 Uqcrh Uso1 Usp33 Vegfa Wbp1l Xylb Zfp36l1 Znrf1

Gene list: 6-Mercaptopurine-25 mg/kg in Corn Oil-Rat-Liver-5d
